Gene list: CRCGN011_HEPG2_24H:H23
Species: Homo sapiens
Database: Harmonizome dataset Carcinogenome Chemical Perturbation Carcinogenicity Signatures
Description: triamcinolone 1.26 um perturbation at 24 h in HEPG2 (Carcinogenome)
Set type: small molecule perturbation
Association: gene-small molecule perturbation associations by differential expression of gene following small molecule perturbation
Measurement: gene expression by L1000 assay

Increased expression (70):
CCL2 MYLK HERC6 CXCL2 STIMATE VAV3 C2CD2 IKBKE DCUN1D4 GNAI1 MAP7 GPER1 DNAJB2 AMDHD2 NFKBIA SSBP2 HSPA1A DENND2D PLSCR3 CHEK2 NOL3 UBE2L6 ADGRE5 TCFL5 JADE2
FZD7 KCTD14 FPGS GTPBP8 TOM1L1 SMIM40 KLHL9 TSPAN4 HLA-DRA ILK FPGT CEBPD LCN2 IMPACT STK10 PKN1 PJA2 GPATCH8 HSD17B11 GUF1 HIP1 CXCL5 NFE2L3 GK USP7
BRIX1 TMEM9B TNFSF12-TNFSF13 HDAC2 SDHAF3 CYB5B COG4 FERMT1 PIH1D1 DDIT4 GALE RNASE4 PIGT HSPB1 ATP5MC1 C1S C1GALT1C1 GRIA2 PDGFRL TBCB

Decreased expression (67):
GNAS, TP53BP2, VAT1, DNM1L, TM9SF3, GDF15, CD320, IARS2, PPP2R3C, PCK2, ST6GALNAC2, KDM3A, FGFR4, DNAJA3, NGRN, EIF5, ADI1, STUB1, CDC20, HMG20B, CCNB2, PKIG, ACAA1, CAPN15, TBC1D31,
GUK1, RBM15B, OXA1L, CCDC51, SERHL2, PGM1, RASL10A, TCERG1, RPAP1, PRPF4, ST18, LDHB, AGER, ITGB1BP1, FOS, GABRG2, BCHE, RTN4, LSAMP, ICAM4, KBTBD2, BAZ1A, INSIG1, EIF3D, LUC7L,
NRGN, DENND3, NPY, PARP6, ERGIC2, PCDH17, YARS2, VILL, NDST3, LHX6, TMBIM1, PALM2AKAP2, CAMK4, NONO, POLR3E, CCNC, SLCO3A1
